Organism: Mus musculus
Source: Enrichr library Microbe Perturbations from GEO
Set type: genes differentially expressed after infection
Resource: http://www.ncbi.nlm.nih.gov/geo/

Up-regulated or higher (282):
Itpripl2, Col1a1, Rhob, Fasn, Picalm, Mid1ip1, Anxa2, Cdh5, Dtx3, Muc1, Arf5, Ccl6, Rplp0, Mical2, Col6a3, Ccnd1, Abca3, Ace, Bri3, Spp1, Mcam, Ctdnep1, Klf2, Col4a2, Mtch1,
Hc, Psmb7, Dbi, Rplp1, Gm6788, Cdh1, Tgoln1, Cdkn1a, Tmcc2, Hilpda, Tuba1a, S100a11, Alox5ap, Atf5, Polr2a, Trim3, Myl7, Ctsh, Bgn, Grn, Atp5mc3, Myl9, Psap, Sparc, Akap12,
Bcam, LOC100044627, Bex3, Ndufa1, Retnla, Ucp2, Pfn1, Lcn2, Avpi1, Cldn10, Lgals3bp, Klc2, Col4a1, Uqcrc1, Acta2, Npnt, Ldhb, Col3a1, Vasp, Hmgcs1, Rps10, S100a9, Spock2, Shank3, Cldn3,
Ly6c1, Hmox1, Lbh, Krt8, Rpl4, Tmem109, GM3601, Rexo2, Dpep1, Mki67, Eif5a, Gpx3, Ldha, Rps27l, Oaz1, Sftpd, Eef2, Ywhae, Gprc5a, Cp, Niban2, Aqp5, S100a8, Lox, Napsa,
Loxl1, Lcp1, Entrep1, Ctsc, Alas2, Sod3, Aamp, Pcdhga10, Gclc, Slc34a2, Ctsk, Tceal9, Oat, Chi3l1, Actn1, Ptgr1, Slc25a1, Mgp, Prdx1, Krt19, Cic, Atp2a2, Gng5, Cks1b, Tmem256,
Acot7, Gm8225, Cstb, Anxa11, Tpm4, Ndufs2, Ctsz, S1pr1, Phlda1, Fabp5, Rps18-ps6, Col1a2, Gnai2, Cpm, Atp1b1, Ftl2-ps, Shisa5, Igfbp7, Cox5a, Lgals3, Clic1, Pcolce, Nr1d1, Krt18, Ctsd,
Psme1, Scd1, Gja1, Ftl1, Kpna2, Npc2, Lilrb4a, Gapdh, Dusp1, Ptms, Lpl, Gabarap, Sftpb, Itgb2, Flna, Rplp2, Serpina3n, Cfl1, D17H6S56E-5, Cebpb, Phlda3, Lrg1, Tmem176b, Taldo1, Actb,
Sftpa1, Map7d1, Wbp2, Gm3150, Pmp22, Clec7a, Il18r1, Cxcl15, Rtl8a, Lpcat1, Atp11a, Hmga1b, Lgals1, Atp5pb, Dram1, Ifitm3, Slc25a3, S100g, Ly6a, Ramp2, Ctss, A130040M12Rik, Gm13889, Ager, Mapk3,
Ndufv3, Litaf, Gm16374, Eef1a1, Atf4, Elovl1, Sema3g, Egfl7, Fn1, Eln, Tmsb4x, Jund, Hspg2, Ltbr, Igfbp4, Vcp, Gpihbp1, Epn1, Gyg1, Klf4, Akr1a1, Tmbim6, Lamp1, F7, Rpl28,
Idi1, Rack1, Tubb5, BC094435, Plin2, Hspd1, Crip2, Fth1, Timp1, Sgk1, Ran, Rps2, Atp6v0c, Eif3b, Ech1, Ctsb, Ca4, Rex1bd, Clec4n, Rnaset2b, Cox4i2, Maz, Id1, Cxcl17, Tagln,
Cldn5, Pkm, Actc1, Pcna, Actg1, Etfb, Anxa5, Cldn7, Clu, Mcemp1, Wfdc2, Ctps1, Lipg, Calr, Hp, Csrp1, Mal2, Prr13, Arhgdia, Ckb, Ppid, H2ac23, Tuba1b, Acaa1b, Slpi,
Saa3, Ttyh3, Chil3, P4hb, Bpifa1, Il33, Midn

Down-regulated or lower (318):
H2-Q7, Clec3b, Rpl31-ps12, Ces1d, Crip1, Rps15a, Rpl8, Uba52, App, H2az2, Ehd4, Crim1, Mylip, H1f2, Scd2, Grem2, Gm6402, Rarres2, Sparcl1, Srsf5, Myo1b, Tgfbr3, Rpl27a, Ankrd13a, Dynlt1a,
Rnf145, Ubb-ps, Tsc22d3, Fam162b, Sumo2, Serf2, Eif4a2, Ccl8, Rpl10, St8sia4, Tprg1l, Clic4, Ogn, Cst3, LOC100505062, C1s1, Cav2, Rps27rt, Pcolce2, Rpl32, Gm13430, Rps16-ps2, Selenbp1, Dock9, Chmp5,
Arhgef26, Kit, H2-Ea, Tek, Rpl23a, Igfbp6, H2-Aa, Timp3, Chchd10, Nfkbia, Gsn, Slc43a3, Inmt, Xbp1, Per2, 1200015M12Rik, Sqstm1, Pgrmc1, Rps11, Tm4sf1, H2-L, Serpinb6a, Tnxb, Tmt1a2, Nptn,
Gm11702, Adgre5, Vim, 1200016E24RIK, Lyve1, Smpdl3a, Morf4l1-ps1, Apoe, Herpud1, Sult1a1, Ccl5, F2r, Gm10709, Rpl36a, AW112010, Rps29, Glul, Cxcr4, Txnip, Ghitm, Igfbp5, Myzap, Gbp2b, Ptprm, Kank2,
Pcnp, Tspan4, Rpl35a, Zfyve21, Tns3, Abca8a, Fmo2, E430024C06RIK, Pecam1, Tcn2, Atp2a3, Bmpr2, Tgtp1, Srgn, Sptssa, Rpl36, Nae1, 3930401B19Rik, Pttg1ip, Pon1, Clec14a, Nr1d2, Xdh, Prdx6, Ephx1,
Tmt1a3, Gm12508, Tjp1, Ctdsp2, Csde1, Rpl17, Serpina3g, Rps19, Hbb-b1, Ppib, Thbd, LOC100048552, Aqp1, Abca1, H1f0, Lmo7, Hey1, Rpl7, Ubl3, Gsta4, Calcrl, Calm2, Tspan12, Emp2, Plpp3,
Myl12a, Upk3b, Rpl37a, Dpysl2, Laptm4b, Saraf, Iigp1, Rpl27, Pakap, Gm10335, Cavin2, Myl12b, Ppp1r14a, Cnn3, Morf4l1, Nckap5, Cnbp, H2-Eb1, Gng11, Higd1c, Ptma, Tcf21, Rps8, Scel, BC028528,
Selenop, Clic5, Vegfa, Cryab, C1qa, S100a6, Mpc1, Hspb1, Phldb2, Rps7, Igtp, Rps21, Zfp503, Serinc3, Lrat, Tmco1, Cd74, Sptan1, Lyz1, Rpl18a, Sat1, Egr1, Tspan7, Rgs2, Spint2,
Ptprb, Skp1, LOC100503055, Gm10268, LOC100503721, Fgf1, Clk1, Arhgef3, Btbd3, H2bc13, Ifitm1, Rpl13a, H2bc4, Hpgd, Paip2, Nrep, Gpm6a, Rpl11, Ctdspl, Ifitm2, Frmd4a, Cyp4b1, H2-D1, Tmem204, H2ac18,
Hsd11b1, Gimap4, Cyp2a5, 2900054C01Rik, Aplp2, Cdc42bpg, Gucy1b1, Gm12481, Uqcrh, Scgb1a1, Pcbp2, Rps4x, Clec1a, Gzma, Ifrd1, Mamdc2, Slc6a14, Tm9sf2, Slc39a8, Ifit3, Ctla2a, Rpl6, Snhg8, Ctnnb1, Aldh1a1,
Rpl9, Laptm4a, Ahr, Fnta, Enpep, Dbp, Selenok, Fmo1, Rab7, Adgrl4, Scgb3a2, C4b, Rpl17-ps10, Pigp, B2m, Ivns1abp, Serinc1, Fdx1, Cbr2, Rps6-ps4, Rpl34, Cav1, Sumo1, Rpl26, Tmt1a,
Ndfip1, H2-T11-ps, Rpl13, Tspan2, Rpl12, Rheb, Ddx5, Tnn, Cyb5a, Scn7a, Sod1, Rpl37rt, C3, Gm5805, Tff1, H2-Ab1, Tef, Cadm1, Serping1, Mknk2, Cyp2b10, Cyp2f2, Tspan13, Prex2, Postn,
Tmem205, Eva1b, Arrdc3, Scn3b, H3f3b, Ccn2, Lims2, Alas1, Sptbn1, Zbtb16, Tppp3, Rgcc, Gstt1, Gsta3, Gdi2, H2-K1, Elovl5, Adh1

Set: Nippostrongylus brasiliensis_mouse_lung_GDS2024_microbe:145
Study: GDS2024
